# LJP006 SKBR3 24H-celastrol-0.37

Organism: Homo sapiens
Source: Enrichr library LINCS L1000 Chem Pert
Set type: genes differentially expressed after treatment with a drug or compound
Resource: https://clue.io/

Up-regulated or higher (89):
ABCC3 ABCG1 ABHD6 ADIRF AMDHD2 ARHGAP29 BLVRA C2CD2 CAMK2N1 CAPN2 CCNG2 CD40 CD55 CDKN1B CDKN1C CGA CRIP1 DEPTOR DNAJC12 EEF1A2 EGF ERBB3 FGFR1 FXR1 GALNT6
GOLGB1 GRN H1-2 H2AC6 H2BC12 H2BC12L H2BC5 HBP1 HMOX1 HTATIP2 IFITM1 KYNU LAGE3 LAMP2 LMBRD1 LXN LY6E LY75 MAGEA3 MAGEA6 MAN1A1 MARCKS MDK MGLL MTUS1
MVP MYO6 N4BP2L2 NFE2L1 ORAI3 P2RX4 PBXIP1 PDK4 PLA1A PLAAT3 PLXNB2 POLD4 PRSS8 QPRT RABAC1 RAP1GAP RHOQ RNASE1 RRAS2 RTN2 SASH1 SCGB1D2 SCGB2A2 SERPINB6 SLC67A1
SLC7A11 SQSTM1 TBC1D9 TCEAL4 TCN1 TFPI TFPI2 TMSB15A TNNT1 TPBG TSC22D3 TSPAN13 TSPAN4 VPS28

Down-regulated or lower (74):
APOA2, APOC1, C1QBP, C3, CCL2, CCNA2, CCND2, CCNE2, CD2, CDC25A, CDC42, CDH2, CDK1, CEP55, CKS2, CTPS1, CXCL8, DCK, DDX39A, DHFR, GCH1, GINS1, GINS2, GRPEL1, H2AX,
H4C3, HIGD1A, IFRD2, IL1RN, JAG1, JUN, KPNA2, KRT13, KRT5, KRT6A, KRT6B, LYZ, MAK16, MCM4, MOXD1, MYBL2, MYCBP, NCAM1, NFKBIA, NME1, ODC1, PA2G4, PCP4, PEG10, PGAM1,
PNP, POSTN, PPP2R1B, RCAN2, RELB, RFC3, RGS4, RRM2, S100A2, SCG5, SDC2, SFN, SGK1, SLC26A2, TCF4, TEX2, TMPO, TRIP13, TUBB4B, TYMS, UBE2C, UBR7, VSNL1, ZWINT
